# CPC016 HT29 6H-rs 504393-10.0

Organism: Homo sapiens
Source: Enrichr library LINCS L1000 Chem Pert
Set type: genes differentially expressed after treatment with a drug or compound
Resource: https://clue.io/

Up-regulated or higher (10):
- AMZ2 (archaelysin family metallopeptidase 2)
- APOC4 (apolipoprotein C4)
- ARHGAP28 (Rho GTPase activating protein 28)
- BMP3 (bone morphogenetic protein 3)
- CA12 (carbonic anhydrase 12)
- CACYBP (calcyclin binding protein)
- CLPX (caseinolytic mitochondrial matrix peptidase chaperone subunit X)
- NAXD (NAD(P)HX dehydratase)
- NOTCH1 (notch receptor 1)
- SQOR (sulfide quinone oxidoreductase)

Down-regulated or lower (15):
ADRA1A, AGRN, AURKA, CEP76, EXT1, IL16, IPO9, KCND3, KCNJ12, NR0B1, NR0B2, NRG1, OGT, PPIA, SPICE1
